Gene set: TET2 KO MOUSE GSE27816 CREEDSID GENE 457
Species: Mus musculus
Database: Enrichr library TF Perturbations Followed by Expression
Study: GSE27816
Set type: genes differentially expressed after knockdown, knockout, mutation or overexpression of the named gene
Resource: http://www.ncbi.nlm.nih.gov/geo/

Up-regulated or higher (253):
Abi2 Acot2 Acsf2 Adgrg1 Adgrl4 Adipor1 Aga Ankrd50 Anxa4 Aprt Arl6ip4 Atp5f1d Atp5po Atp6v0e Atxn3 B2m Bag1 Banf1 Blmh Bloc1s2 Bola2 Brk1 Btbd19 C12ORF57 Camp
Cat Ccl4 Ccr2 Cd48 Cdca5 Cenpq Cirbp Clta Coa3 Commd3 Commd8 Cope Cox7a2l Crebrf Crlf2 Crls1 Cxcr4 Cyb561d2 D2hgdh Dctn3 Dhrs3 Dlg3 Dap3 Dmac1 Dpysl2
Dusp1 Dusp5 Dusp6 Dynlt2b Dynlt3 Edc3 Eeig2 Egr1 Eif3i Eif3k Etfb Etfrf1 F2r Fabp5 Fam3c Fcer1a Ffar2 Fos Fubp3 Fuca1 Fxyd5 Gabarapl1 Gdpd3 Gja1 Glo1
Gltp Gmfg Gp5 Gpr171 H3c2 Hcst Hint1 Hint2 Hmga2 Hsd17b1 Hsd17b10 Hyi Iah1 Idnk Ier3 Ifitm1 Igfbp4 Iglc2 Jchain Josd1 Jpt1 Jund Kbtbd2 Kctd6 Kctd9
Klhl23 Krt18 Laptm4a Lpar6 Lpcat2 Lratd2 Lsm12 Lsm4 Lst1 Mansc1 Marcksl1 Mbd6 Mecom Med11 Med19 Med30 Mfsd6 Mief2 Morn4 Mpl Mrpl24 Mrpl33 Mrpl41 Mrpl50 Mrps18c
Mrps30 Msl3 Myadm Myct1 Naa38 Nat9 Ncapd3 Ndufa13 Ndufa6 Ndufa7 Ndufa8 Ndufb11 Ndufb7 Ndufs7 Ndufs8 Ndufv3 Necap1 Nemp2 Nenf Nfe2 Nlrp10 Nnt Nop10 Nop53 Nsmce1
Nudt3 Osbpl8 Otud1 Oxnad1 Pacsin2 Park7 Pbdc1 Pebp1 Perp Pgap2 Phf13 Phpt1 Plaat3 Polr2i Polr3gl Prdx2 Prickle3 Pkd2 Prpf19 Prr13 Psmb9 Ptger4 Ptp4a3 Ptpa Ptprcap
Pym1 Pyurf Rab33b Rabggtb Raly Rbm45 Retreg1 Rgs18 Rnase6 Rnf141 Rnf7 Romo1 Rpl14 Rpl18 Rpl19 Rpl21 Rpl22 Rpl28 Rpl3 Rpl35 Rpl36 Rpl41 Rps26 Rps28 Rps8
S100a1 S100a11 S100a8 S100a9 Saraf Sec61g Selenok Selenop Selenow Selp Sf3b5 Sigirr Slc2a1 Slc35e3 Slc39a1 Smim11 Smim3 Smim7 Snrpd1 Snrpe Snrpf Snrpg Acat2 Spib Spns3
Tal1 Tax1bp3 Tbca Tbrg1 Tceal9 Tet2 Tfec Timm17b Timmdc1 Tmem176b Tmem185b Tmem230 Tmsb10 Tpm3 Trmt2b Tsc22d1 Tspan13 Tspan4 Tuba1a Ubald2 Ubc Uqcc2 Uqcrc1 Use1 Vamp7
Vasp Xist Ypel5

Down-regulated or lower (257):
Abcd3, Abce1, Abhd11, Abhd17c, Adcy7, Adgrl2, Adi1, Ahsp, Ankrd13a, Anxa3, Ap3s1, Arcn1, Arhgap11a, Arid1b, Arl1, Arl3, Atp11b, Atp5f1a, Atp5f1b, Atp5mc3, Atp5mk, Atp6ap2, Bag6, Basp1, Baz1a,
Bccip, Bend3, Blcap, Cacybp, Calr, Ccna2, Ccnd1, Cct6a, Cd47, Cdc25b, Cdipt, Cebpa, Chdh, Chordc1, Ckap4, Cks2, Clk1, Cnn3, Copz1, Cs, Cse1l, Csf1r, Cst7, Ctdsp1, Ctse,
Ctsg, Dcaf13, Ddx3y, Dhx9, Dnajc8, Dnmt1, Dntt, Dock11, Dstn, Edf1, Efhd2, Egln1, Eif3a, Eif3b, Eif5a, Elane, Elmod2, Elob, Emb, Esco1, Etfdh, Exosc9, F13a1, Fam107b, Fam168b,
Fbl, Fkbp2, Foxred2, Frmd4a, Fstl3, Furin, G3bp1, Gar1, Gas5, Gata1, Gata2, Gipc1, Gnai2, Gnl3, Gpc1, Gtf2i, Hars1, Hat1, Hdgf, Hes6, Hk2, Hnrnpa3, Hnrnpm, Hnrnpr, Hnrnpu,
Hp, Hps3, Hpse, Hsp90ab1, Hsp90b1, Hspa5, Hspd1, Hsph1, Hycc1, Il31ra, Inpp5d, Ints7, Irf8, Iws1, Kctd20, Kdm2b, Kmt5a, Kpna2, L3mbtl2, Lamp1, Lamtor3, Larp1, Ldha, Lgals1, Lmnb1,
Lsm6, Luc7l3, Ly86, Mak16, Manba, Manf, Mapkapk3, Mcm3, Mcm4, Med21, Micu2, Miga2, Mnd1, Mpo, Mrfap1, Mrpl16, Ms4a3, MT2A, Mtm1, Mtmr4, Mtmr9, Naf1, Nap1l4, Nars1, Naxe,
Ncf4, Ndufc1, Nherf1, Noa1, Nol10, Nolc1, Nop56, Nop58, Npm1, Nptn, Nr1i3, Nt5dc2, Nubpl, Nxt1, Optn, Orc2, Osbpl11, Ostm1, P4hb, Pabpc4, Padi2, Pcna, Pcnp, Pcnt, Pdia4,
Pfas, Pigf, Pgrmc2, Phgdh, Pigo, Pkm, Polr2g, Ppil4, Prex1, Psmc4, Psmd12, Psmd5, Pus7, Pwp2, Qser1, Rasa3, Rbbp4, Rbm22, Rcc2, Rell1, Rhob, Rmdn3, Rnf40, Rpl23, Rpl36a,
Rps2, Rps6, Rps6ka1, Rrs1, Rsrp1, Ruvbl1, Sacm1l, Scamp3, Sdf2l1, Sec13, Sephs2, Serinc3, Serpinf1, Set, Setd1b, Slc22a3, Slc25a24, Slc25a44, Slc43a3, Smarcd2, Smc4, Smdt1, Smg7, Snhg8, Snrpd3,
Snx17, Snx5, Spcs2, Srp68, Srsf6, Taf1, Taf5, Tbc1d2b, Tent4b, Tent5a, Tfdp1, Tgoln2, Thumpd1, Tigd3, Tk1, Tmed9, Tmem170b, Tmem18, Tmem234, Lcp1, Trim25, Ttc13, Twnk, U2af1, Uba2,
Ugt1a10, Usp7, Vcp, Vdac2, Wdr5, Zbed4, Zcchc10
